# Mitomycin C-0.5 mg/kg in Saline-Rat-Spleen-3d

Organism: Rattus norvegicus
Source: Enrichr library DrugMatrix
Set type: genes differentially expressed in rat or human cells and tissues after a compound
Resource: https://ntp.niehs.nih.gov/drugmatrix/

Up-regulated or higher (323):
Cnpy3, Impact, Arhgef18, Pttg1ip, Inpp5b, Ythdf3, Dhrs1, Cdv3l1, Cltc, Snx2, Chd4, Lat, Glb1, Git2, Spic, Lamtor1, Nlgn2, Srsf5, Pgghg, Cblb, Dgkd, Gstt3, C1qc, Fbl, Ncoa1,
Ptpro, Hnrnpf, Resf1, Ltbp4, Larp4b, Tarbp2, Zfp36l2, Snrpel1, Arfgef1, Eif2ak4, Tcp1, Papss1, Banf1, Rraga, Slpi, Rnf114, Gpnmb, Ptprc, Sesn1, Cd53, Ttyh3, Asxl1, Rpl6, Ptcd3, Syk,
Fkbp5, Degs1, Tns1, Slc40a1, Tsc22d3, Ccni, Ets1, Ywhah, Fcf1, Bzw1, Serpini2, Alpk3, Klf4, Hnrnpk, Vps29, Spcs3, Acp5, Cxcl10, Tmem134, Prpf6, Tyrobp, Ptpn7, Trim28, Rere, Ldha,
Gsta2, Jagn1, RT1-Da, Bpgm, St3gal5, Glul, Tmem141, Ctss, Npc2, Ccl6, Htra1, Per1, Snx5, Ubqln1, Slco2b1, Acly, Fmnl1, Runx1, Ubr4, Serpinb9, Ucp2, Arhgdib, Acadm, Armc5, Kcna2,
Mkrn1, Sp140, Pan3, LOC120101643, Alas2, Numa1, Adora3, Stat3, S100a9, Plcg1, Rmnd5a, Mrps5, Cp, LOC498277, Pecr, Snn, Cxcl9, Rps3a, Irf7, Prdx1, Pnp, Scamp2, Pnrc2, Map3k12, Lyz2,
Snw1, Fermt3, Cbfb, Il2rg, Septin4, Samd9, Hmox1, Fech, C1h19orf12, Dapk1, Ppp1cc, Rpl39, Prpf39, Copz1, Tgfbr1, Rrp7a, Hcfc1r1, Angel2, Btf3, Cd5, Psma2, Mtmr10, Rfk, Rsad2, Serping1,
Rarres2, Septin1, Entrep3, Mgat3, C1qbp, Thoc5, Map2k5, Pnpla2, Prim1, Mbtps1, Tpt1, Sltm, Pld2, Lrba, Psme1, Mbd3, Ripk3, Ube2b, Ctla2a, Ppp1cb, Pitpnm1, Taldo1, Cnp, Plac8, Lgals3bp,
Apoa1, Hipk1, Ctsh, Xdh, Glod5, Dennd5a, Trak2, Fnbp4, Npy, Farsb, Polr1h, LOC100910973, Rapgef5, Snx3, Il2rb, Gnb1, Bin1, Akt2, Tsc22d1, Pxmp4, Hnrnpa1, Copb2, Nkg7, Psmd3, Adprs,
Ppp1ca, Slc25a3, Rai14, Cd63, Hspa8, Atp1b1, Usp18, Slc45a4, Serp1, RGD1561181, Rassf5, Cops9, Nisch, Mag, Fth1, Pik3cd, Sft2d1, Ghdc, Marchf6, Lage3, Dennd4b, Maf, Chkb, Ctbp1, Coq2,
Prph, Bcap31, Nedd4, Dpp7, Bri3, Npm1, Usp5, Fcna, Med25, Ptpn18, Mcm4, Katnbl1, Selenop, Tln1, Aldh3a2, Psmb9, Cd40, Notch2, Rpl10, Anp32e, Clic5, Zfp91, Irf9, Prr14l, Puf60,
Tacr1, Cd36, Gpx3, Herpud1, Lsp1, Pgap6, C1qb, Tmem223, Lyar, Irf1, Wipf1, Rps20, Psma6, Mrpl32, Zcchc7, Glmp, Atp13a1, LOC641523, Rtl8a, Fcgr3a, Atg16l1, Txnip, Etnk1, Cert1, Rnf10,
Capn15, Cox5a, Ggh, Adgre5, Ccl5, Nptxr, Rapsn, Itgb2, Atp1b3, Camta2, Fads1, Ubqln4, Lck, Tuba1b, Col4a1, Dusp2, Fgl2, Sdcbp, Ddx27, Shisa5, Dus1l, Dock8, Usp38, Gda, Ndel1,
Psmb10, Flna, C17h6orf62-ps1, Prf1, Fbh1, Arhgap27, Pgam1, Stmp1, Myo9b, Vcam1, Arap1, Cd74, Ncln, Copa, Srsf11, Prkci, Lrg1, Mat2b, Furin, Cops4, Rps19, Myh9, Lypla2

Down-regulated or lower (277):
Sod1, Rpp14, Luc7l2, Psmb4, Fundc1, Rabl6, Fyttd1, Mrps12, Abi3bp, Zeb1, Atp5f1c, Tcp11l2, Nfib, Selenof, Dnase1l3, Ybx3, Tmod1, Wtap, Mrpl45, Nudt16l1, Uqcrh, Rilpl2, Secisbp2l, Racgap1, Psma4,
Hdip1, Wdr83os, Ubr7, Ubl4a, Vdac2, Adsl, Ddx39a, Amfr, Peli1, Arl5c, Srrm2, Fads3, Psmb3, Zfand6, Rpl23, Atp6v1a, Zfp260, Tmcc2, Ldhal1, Tardbp, Trappc13, Ss18, Pdcd2, Lsm5, Rac1,
Zc3h15-ps3, Hmga2, Akap17a, Marcks, Xpo7, Ier2, Bcas2, Selenoh, Ikzf5, Btbd1, Tmem256, Sypl1, Swi5, Tmpo, Rpl32, RGD1563521, Rnf130, Fam89b, Tnpo3, Smap2, Mif, C1h9orf40, Vsir, Isca1, Alad,
Nxt1, Calm3, Rbm10, Serbp1, Ybx1, Hspe1, Fos, Pck2, Ubl3, Psmc2, Tagln, Phb2, Prc1, Cdc50a, Rps6, Bach1, Ddx6, Atp6v0b, Ypel4, Acadl, Nap1l4, Hmgn1, Tsc22d4, Psme4, Itpa,
Hp1bp3, Yars1, Cdkn3, Stk38, Mrps35, Cenpt, Clta, Psmc1, Pts, Fbxo7, Etf1, Rps11, Macroh2a1, Memo1, Lyl1, Rhog, Stk10, Dnajc3, Snrnp27, Ap1s2, Ece1, Popdc2, Clk3, Carhsp1, Usp7,
Selenow, Tcof1, Mfge8, Top1, Nme2, Lman1, Cdca4, Mrpl9, Ewsr1, B3GNT1, Echs1, Rbm39, Atp5mc3, Cdipt, Micos10, Haus4, Ndufa3, Arl6ip5, Rpl10a, Mgp, Cib1, Mknk1, Abi1, Babam2, Chmp5,
Rpsa, Hmbs, Psma5, Mta2, Sh3bgrl3, Cdkn2c, Pacc1, Son, Arf5, Zfp36l1, Klf6, Rnaset2, Fen1, Tmem14c, Dnajc9, Ndufb7, S100a16, Cxhxorf38, Cfl1, Qki, Tubb5, Papola, Kcnj8, Dnajc8, Tmem176a,
Nop53, Rrm1, Cic, Acyp1, Brk1, Uba2, Efr3a, Rps17, Gbe1, Rpia, Mmp14, Lcp1, Ptpn6, Hspa5, Csrp1, Gmfg, Cul3, Stmn1, Mycbp2, Alox15, Actl6a, Ddx24, Tubb4b, Hmgb1, Sparc,
Pth2r, Eef1b2, Prdx2, Grn, Rps10, Mrpl21, Ca2, Mier1, Rps8, Acaa2, Stap1, Kel, Abhd8, Cd37, Nfe2, Rpl29, Ankrd13c, Vegfa, Ip6k1, Jmjd1c, Psme2, Smad5, Urod, Tfrc, Mpp1,
Mrpl27, Bckdhb, Atp5mf, Rcor1, Arl2bp, Nap1l1, Tagln2, Pabir1, Cxxc5, Ibsp, As3mt, Rnf19a, Cxcl12, Ccz1, Irf2bpl, Ndufa5, Tmem263, RT1-DMb, Ap2m1, Spop, Sf3b2, Vim, Mybl2, Sub1, Hprt1,
Hk1, Rps15, Rab29, Net1, Tmed9, Tmed7, Eef2, Guk1, Txn1, Rpl12, Diaph1, Ppp1r9b, H2az2, Ndufv2, Adss2, Ran, Eln, Commd8, Sike1, Hdac1, Rps5, Use1, Hnrnpm, Zfp451, Cox18,
Atp5f1a, Cyb561a3
